Organism: Homo sapiens
Source: Harmonizome dataset Carcinogenome Chemical Perturbation Carcinogenicity Signatures
Set type: small molecule perturbation
Association: gene-small molecule perturbation associations by differential expression of gene following small molecule perturbation
Measurement: gene expression by L1000 assay

Increased expression (56):
- NUDT9 (nudix hydrolase 9)
- CIAO3 (cytosolic iron-sulfur assembly component 3)
- CCL2 (C-C motif chemokine ligand 2)
- JADE2 (jade family PHD finger 2)
- AGL (amylo-alpha-1,6-glucosidase and 4-alpha-glucanotransferase)
- RRS1 (regulator of ribosome synthesis 1)
- SUV39H1 (SUV39H1 histone lysine methyltransferase)
- SLC27A3 (solute carrier family 27 member 3)
- GATA3 (GATA binding protein 3)
- ETS1 (ETS proto-oncogene 1, transcription factor)
- SNX7 (sorting nexin 7)
- TLR4 (toll like receptor 4)
- CHN1 (chimerin 1)
- TENT4A (terminal nucleotidyltransferase 4A)
- CEP57 (centrosomal protein 57)
- CGRRF1 (cell growth regulator with ring finger domain 1)
- MMP2 (matrix metallopeptidase 2)
- CCNF (cyclin F)
- ADGRL4 (adhesion G protein-coupled receptor L4)
- NMU (neuromedin U)
- EED (embryonic ectoderm development)
- PSMA1 (proteasome 20S subunit alpha 1)
- ANKRD49 (ankyrin repeat domain 49)
- EDN1 (endothelin 1)
- ATP11B (ATPase phospholipid transporting 11B (putative))
- MRPL39 (mitochondrial ribosomal protein L39)
- TESK1 (testis associated actin remodelling kinase 1)
- FZD1 (frizzled class receptor 1)
- KLRB1 (killer cell lectin like receptor B1)
- IQGAP1 (IQ motif containing GTPase activating protein 1)
- HIKESHI (heat shock protein nuclear import factor hikeshi)
- NDC80 (NDC80 kinetochore complex component)
- CYCS (cytochrome c, somatic)
- DNMT3A (DNA methyltransferase 3 alpha)
- RAI14 (retinoic acid induced 14)
- TMEM126B (transmembrane protein 126B)
- H2BC21 (H2B clustered histone 21)
- DIRAS3 (DIRAS family GTPase 3)
- BAMBI (BMP and activin membrane bound inhibitor)
- RLN1 (relaxin 1)
- CNN3 (calponin 3)
- P2RY4 (pyrimidinergic receptor P2Y4)
- ANKRD12 (ankyrin repeat domain 12)
- PPP1R13B (protein phosphatase 1 regulatory subunit 13B)
- GNLY (granulysin)
- PLA2G4A (phospholipase A2 group IVA)
- ENTPD1 (ectonucleoside triphosphate diphosphohydrolase 1)
- ILK (integrin linked kinase)
- TGFBR2 (transforming growth factor beta receptor 2)
- YIF1B (Yip1 interacting factor homolog B, membrane trafficking protein)
- DYNLT3 (dynein light chain Tctex-type 3)
- MBOAT7 (membrane bound acylglycerophosphatidylinositol O-acyltransferase MBOAT7)
- NUBP2 (NUBP iron-sulfur cluster assembly factor 2, cytosolic)
- GZMH (granzyme H)
- UGP2 (UDP-glucose pyrophosphorylase 2)
- EMCN (endomucin)

Decreased expression (44):
CCNB2, C2CD5, NUP93, KDM3A, GRWD1, FGFR4, TNFRSF21, MAP7, YTHDF1, CASP3, DHRS7, GDF15, DERA, TLE1, GNAS, MRPS2, FBXO7, YME1L1, ETFB, HEATR1, OXA1L, CIRBP, EIF5, FOS, LRPAP1,
CDK6, AKT1, CAMKMT, PARP1, PLOD3, MALT1, PPM1H, TRAP1, SPOUT1, TBC1D10C, SCAMP2, DNAJB2, DDX3Y, ARFGAP1, BAHD1, DHX29, PPP1CA, ALDH3B1, HOXA5

Set: CRCGN011_HEPG2_24H:J08
2,4,5-trimethylaniline 10.76 um perturbation at 24 h in HEPG2 (Carcinogenome)
